Trichloroethane-300 mg/kg in Water-Rat-Liver-0.25d
Rattus norvegicus, Enrichr library DrugMatrix

Set type: genes differentially expressed in rat or human cells and tissues after a compound
Resource: https://ntp.niehs.nih.gov/drugmatrix/

Up-regulated or higher (373):
Aadac, Aasdhppt, Abat, Abcc6, Acadm, Acads, Acd, Actl6a, Agxt2, Ahcy, Akr1c14, Amacr, Ankrd46, Anxa1, Apcs, Apoa5, Apoc1, Apoe, Araf, Arf5, Asgr1, Asgr2, Aspg, Atp5f1a, Atp5mc2,
Atp5mc3, Atp5mf, Atp5pb, Azgp1, Babam2, Bcap31, Bckdhb, Bet1, Bola1, Bola3, Bri3, Btf3, Bud31, C18h18orf32, C1galt1c1, C1h11orf58, C1qa, C4bpa, C4bpb, Ca3, Calm2, Camk1, Ccdc22, Cd1d1, Cd302,
Cd63, Cdipt, Cdo1, Cdv3l1, Cept1, Ces1e, Cfi, Cfl1, Chchd3, Chst10, Churc1, Ciao2b, Cisd1, Cldn3, Clk4, Clns1a, Cltc, Cnn3, Cnot10, Copa, Cops4, Cops9, Cox5a, Cox7b, Cp,
Creld2, Crem, Csrp1, Ctsh, Ctsl, Cxcl1, Cxcl9, Cyb5b, Cycs, Cyp1b1, Cyp2c11, Cyp2c6, Cyp7a1, Dcn, Dcxr, Decr1, Depp1, Dhtkd1, Dmac1, Dnajb9, Dnajc15, Dnajc24, Dnpep, Dph3, Dpyd,
Dpys, Dstn, Echdc2, Eci3, Eef1b2, Eef2, Emc2, Ephx2, Erlin1, Exosc4, F5, Fbxw5, Fcgrt, Fgf9, Ftcd, Furin, Gars1, Gckr, Glul, Gnmt, Gnpnat1, Grn, Grpel1, Gstp1, Gstt3,
Gtf2b, Gtf2h5, Guk1, Hacl1, Hadhb, Hao2, Havcr1, Herpud1, Hexa, Hikeshi, Hnrnpm, Hp, Hrg, Hsd17b10, Hsd17b2, Hsd17b6, HSD3B, Hspa5, Hspa8, Hspe1, Ibsp, Insig2, Isca2, Itih3, Itih4,
Ivns1abp, Jtb, Kat2b, Kcnt1, Kdelr1, Kdelr2, Klkb1, Lamp1, Lamtor1, Lamtor4, Ldha, Ldhal1, Lmbrd1, Lrig3, Ltap1, Lurap1l, Lyz2, Macroh2a1, Manf, Maob, Map2k5, Mat2b, Mbl1, Mcee, Mdh2,
Med21, Mgat4b, Mlycd, Mrpl11, Mrpl17, Mrpl18, Mrpl28, Mrps23, Mrps25, Mrps33, Msmo1, Mst1, Mtarc2, Ndfip1, Ndufa3, Ndufa5, Ndufb11, Ndufb5, Ndufb8, Ndufs6, Nedd8, Nek6, Nek7, Nlgn2, Nme1,
Nme2, Nomo1, Nop53, Nqo1, Nsdhl, Nubp1, Nudt7, Nupr1, Omd, Orm1, Osbpl9, Osgin1, Oxr1, P4hb, Pabir1, Pacc1, Parl, Pbld1, Pccb, Pdia4, Pfdn1, Pfdn5, Pgrmc1, Phb2, Phpt1, Pitpna,
Pitpnb, Plac8, Pld2, Plg, Polr2g, Pop5, Ppp1cc, Prdx1, Prelid1, Prkag1, Prxl2b, Psma5, Psma6, Psmb10, Psmb7, Psmc1, Psme1, Qprt, Rab11a, Rab17, Rack1, Rars2, Rbbp7, Rbis, Rbm8a,
Rbp1, Rbpms2, Rcl1, Rdh5, Rdh7, Retreg1, Retsat, RGD1561181, RGD1564906, RGD1565157, RGD1565889, Rida, Rmnd5a, Rnase4, Rnd2, Rnf7, Rpl23, Rpl32, Rps10, Rps15, Rps17, Rps19, Rps5, Rps6, Rps8,
Rpsa, RT1-Da, S100a4, S100a9, Sar1b, Sarnp, Sdcbp, Sdhd, Sec11a, Sec11c, Sec23b, Sec31a, Sec63, Selenof, Selenoh, Selenop, Selenow, Sephs2, Serp1, Serpina10, Serpina3c, Serpina3m, Serpina3n, Serpind1, Sert1,
Sf3b2, Shmt2, Slc10a1, Slc22a18, Slc27a2, Slc2a2, Slpi, Smad5, Smco4, Smim14, Smim7, Snrnp25, Snrpel1, Snx3, Sparcl1, Spcs3, Spp2, Srm, Srsf11, Ssna1, Stap2, Stat3, Stmp1, Sub1, Sult1a1,
SULT1C1, Sult2a1, Tagln2, Tbca, Tbce, Tcp1, Tfam, Thap3, Timm10, Timm13, Timm23, Tln1, Tm4sf4, Tmed2, Tmed7, Tmed9, Tmem14c, Tmem183a, Tmem223, Tmem256, Tpt1, Tram1, Trappc2l, Tsku, Tspan12,
Txn1, Txndc12, Tyrobp, Ugt2b15, Ung, Upb1, Urah, Urod, Use1, Uso1, Vdac2, Vdac3, Vim, Vkorc1, Vmp1, Vps25, Vps51, Wbp2, Wdr83os, Yrdc, Zfp260, Zmiz2

Down-regulated or lower (227):
Rarres2, Slc39a4, Nit2, Tp53, Apoo, Popdc2, Rad23b, Cox19, Lamp2, Cyp51, Cyp2a2, Cideb, Gjb1, Sds, Lamtor2, Aldh3a2, Smpdl3a, Adss2, Sdhb, Tspan31, Acaa2, RGD1309362, Cyp2c22, Hipk1, Prph,
Srsf5, Prkd3, Zfp36l1, C3, Oas1k, Farsb, Bnip3l, Fabp7, Srd5a1, Hspb3, Mrpl16, Rps3a, Tmem205, Bkgd, Tmem53, Mgmt, Dhrs1, G6pc1, Cxxc5, Baat, Ppa1, Pah, Akr7a3, Abhd14b, Pts,
Ube2z, Gbe1, Serping1, Etfb, Abtb2, Adi1, Helz2, Gch1, Pttg1ip, Nrep, Pklr, Mpnd, Tacr1, Lhpp, Clp1, S100b, Ncln, Cavin3, Akr1d1, Luc7l2, Nudt4, Ugp2, Glod5, LOC120101643, Klc4,
Ttc13, Pdia5, Fetub, Apoa2, Proc, Cib1, Nipsnap1, Cyp3a18, Pemt, Lias, Fmo1, Stard10, Ufsp2, Hprt1, Rps11, Creg1, Lypla1, Gc, Optn, Pth2r, Gatad2b, Idi1, Jun, Sdf2l1, Tmem176a,
Nme3, Cdh1, Tst, Pyroxd2, F10, Comt, Plbd2, Cyb5a, Uox, Acsl1, Slc66a2, Gsta3, Trappc1, Ppp4r3a, Ubqln1, Sc5d, Pck1, Fahd2a, Sult1e1, Dpp4, Ddc, Lrp1, Dgat2, Scn4a, Bcas2,
Nit1, Ammecr1l, Cdc50a, Rnf128, Carhsp1, Haao, Avpr1a, Stac3, Slc19a2, Rpl29, Mtarc1, Vtn, Atp5f1c, Mrps12, Degs1, Eif5, Pfkfb1, Clu, Rpl12, Taldo1, Ivd, Pxmp4, Psmb3, Tnfsf12, C9,
Acox2, Cyp3a23-3a1, Peli1, C1s, Ephx1, G0s2, Cpb2, Marchf6, Uqcc2, Gamt, Tat, Brd2, Ssr2, Perp, Tsc22d1, Abcb11, Prodh1, Ubl3, Tpsb2, Rnf10, Mrps35, Ang, Rpl39, Tor1a, Cmbl,
Gspt1, Scp2, Amfr, Slc25a30, Sparc, Bsg, Fth1, Acsl4, Aifm1, Vegfa, Ugdh, Mgat3, Adora3, Cyp2e1, Pigu, Rab5if, Serf2, Mgst1, Tmem135, Pdia3, Slc40a1, Ddx27, Pxmp2, Rpl35a, Enpp3,
Prodh2, Slc22a1, Hmgn1, Ppp1r3c, Pigr, Atp5f1d, Tubb4b, Adh1c, Fads2, Pmvk, Pon1, Pecr, Psmb4, Cth, Bach1, Rps20, Mat1a, Ccl6, Gsta2, Kdm5b, Mrps11, Grhpr, Aldh6a1, Alb, Adhfe1,
Hadh, Ces1c
